Organism: Homo sapiens
Source: Enrichr library Sciplex Drug Perturbation Signatures 2025
Set type: genes differentially expressed after treatment with a drug or compound
Resource: https://jaspar.elixir.no/

Up-regulated or higher (496):
AATF, ABCC5, ABHD18, ABI2, ABL1, ABL2, ABO, ACBD3, ACD, ACER3, ACYP2, ADAMTS14, ADD1, AFMID, AHCTF1, AK3, AKAP10, ALDH1A2, AMN1, ANK1, ANKRD17, ANKRD23, ANKRD28, ANO10, AOPEP,
ARID1B, ARID4B, ARPP19, ASAP1, ASCC3, ASH1L, ASXL1, ATF6, ATG13, ATP11B, ATP6V0E1, ATP6V1C1, ATP8B2, ATXN3, ATXN7, B3GALNT2, BABAM2, BBS4, BCAS3, BICD1, BLTP1, BRD1, BRD4, BRIP1, BRWD1,
BUB1, CALU, CAMKMT, CAMTA1, CARD11, CATSPER2, CBR4, CCAR1, CCDC18, CCNY, CDC25C, CDH12, CDK13, CDK19, CDK5RAP2, CEP135, CFAP20DC, CFAP251, CHCHD3, CHD6, CHORDC1, CLASP1, CLN8, CLNS1A, CMC1,
CNKSR3, CNNM2, CNTN5, CNTROB, COMT, CPEB4, CR1L, CRY1, CSDE1, CSPP1, CTCF, CUL2, CUL5, CUX1, CYB561D1, CYLD, CYRIB, DAAM1, DCAF17, DCAF6, DCP1A, DCP2, DDB1, DDX39B, DEAF1,
DENND4C, DHRS3, DHX9, DIDO1, DMD, DNA2, DNAH8, DNAJC24, DPH6, DSTYK, E2F3, EEF2K, EFTUD2, EGLN3, EHBP1, EIF2AK1, EIF3B, EIF4G2, EIF4G3, ELF2, ELL2, ELOVL6, ELP2, ENTPD4, EPB41,
EPC2, EPS15, ETNK1, EVI5, EXD3, EXOC4, EXOC6, EXOC6B, EYA3, FAF2, FAM13A, FAM171A1, FAM178B, FAM222B, FAM53C, FBXL20, FBXO42, FBXO9, FER, FLOT2, FOXK1, FOXK2, FOXO3, FRRS1, GAB2,
GABPB2, GALK2, GALNT11, GARRE1, GATAD2A, GCLM, GCNA, GLMN, GMDS, GMEB1, GNPDA1, GOLGA2, GOLIM4, GOLM2, GPC5, GPHN, GTF2IRD1, GTSF1, H2AC6, H2AZ2, H4C8, HADHA, HECTD4, HIBADH, HMGCS1,
HMOX2, HNRNPD, HOOK3, HS3ST3A1, HSDL2, HYOU1, IFT52, IGF2R, IL6ST, ILF3, IMMP2L, INPP5B, INTU, INVS, IPO9, JAK1, JAK2, KANSL1, KAZN, KCNAB2, KCNH5, KDM3B, KDM6A, KEL, KIF13B,
KIF23, KLHL24, KRTAP11-1, KSR1, LAPTM4B, LARP4, LARP4B, LARS1, LETMD1, LNX1, LPIN2, LRRC69, LRRFIP1, LYN, MACO1, MACROD1, MAD1L1, MAN1A1, MAP2K1, MAP3K2, MAPKAP1, MARCHF8, MARK2, MAST4, MASTL,
MBNL1, MBOAT2, MCM3AP, MCTP1, MDM4, MECP2, MED13L, MED15, MEF2A, METTL15, METTL2B, MIA3, MICOS13, MINDY2, MINDY3, MITF, MKLN1, MLLT10, MLXIP, MON2, MORC3, MORF4L1, MPZ, MPZL1, MRPL52,
MRPS25, MRTFA, MSI2, MTCL1, MTHFD2L, MYO3B, N4BP2L2, NAA15, NAA35, NARS2, NCAPG2, NDUFAF2, NDUFV3, NEDD4L, NEK7, NELFE, NEMP1, NFX1, NQO2, NSD3, NUCB1, NUP153, NUP160, NUP214, OGA,
ORAI2, OSBP2, OSBPL9, OXSR1, PAFAH2, PALB2, PCNT, PCSK6, PFKFB3, PHLPP1, PI4KB, PICALM, PIGL, PIGU, PIK3C2A, PIP4K2A, PITRM1, PKP4, PLEKHA2, POLR1A, POU2F1, PPFIA1, PPHLN1, PPM1D, PPME1,
PPP1R12B, PPP6R3, PRKACB, PRKCA, PRKCB, PRKRIP1, PRP4K, PRRC2B, PSME4, PTER, PTH2R, PTPN4, PUS10, QKI, R3HDM2, RAB10, RAB11FIP1, RAB1A, RAB28, RAB2A, RACK1, RAD51B, RAPGEF1, RB1CC1, RBM15,
RBM28, RBM33, RBM39, RCOR3, REEP5, REST, REV1, REV3L, RHD, RHOBTB3, RICTOR, RIPOR3, RNF103-CHMP3, RNF168, RNF213, RNGTT, RPL13A, RPL34, RPL4, RPLP1, RPRD1A, RPS21, RPS28, RPS9, RSRP1,
RTN4, RYBP, RYK, SAMD4A, SBF2, SCAF4, SCAF8, SCAI, SCAP, SCARB1, SCFD1, SEC22A, SEPTIN7, SFMBT2, SGMS1, SGPP1, SH3PXD2A, SIL1, SINHCAF, SIRAL2, SLC13A3, SLC22A23, SLC25A12, SLC25A33, SLC25A36,
SLC25A37, SLC30A9, SLC33A1, SLC35E3, SLC35F5, SLC39A9, SLC43A2, SLC44A5, SLC71A2, SLCO2B1, SMAP1, SMARCC1, SMC3, SMC4, SND1, SNRPD2, SNW1, SORBS1, SORT1, SOS1, SPOP, SPPL2A, SQSTM1, SREBF2, SRPK1,
SRPK2, SRSF4, STAM, STAT5B, STAU1, STEAP1B, STIL, STK11, STK4, STON2, STX3, STX8, STXBP5, SUFU, SUMF1, SUPT3H, SYNRG, SZRD1, TADA2A, TAF4B, TANK, TBC1D22A, TBL1X, TBL1XR1, TCERG1,
TCF7L2, TET1, TFDP1, TFDP2, THOC1, THOC2, THRB, TIPIN, TLK1, TMEM116, TMEM165, TMOD1, TNFAIP8, TNRC6B, TNRC6C, TOP3B, TOP6BL, TRA2A, TRAPPC6B, TRAPPC9, TRIM24, TSEN2, TTC17, TUBGCP5, TUSC3,
TXNRD2, TYW1, UBAC1, UBE2B, UBE2D3, UBE2H, UBE2K, UBE2Q2, UBE2R2, UBTF, UQCRH, URI1, USP47, USP49, VIM, VPS13B, VPS13D, VPS26C, VPS41, VPS54, VPS8, WASF2, WRN, XPNPEP3, XPO1,
XPR1, XRN1, YEATS2, YIF1B, YIPF4, ZBTB20, ZC3H13, ZCCHC10, ZCCHC7, ZDHHC17, ZEB2, ZMYM4, ZNF124, ZNF207, ZNF280B, ZNF438, ZNF451, ZNF496, ZNF609, ZNF652, ZNF785

Down-regulated or lower (500):
PTPRA, GAK, MTDH, ZNF106, TAF3, STK40, RNF4, XRCC5, CPED1, SEPTIN6, PPP1R21, KIF4A, SLC39A3, PRPF38B, EIF2B3, PLEKHA5, CAPNS1, SH2B3, LYPLA1, TAOK1, DLK1, SEC13, USP6NL, UBR3, CASP2,
TRIM56, WARS1, LDHA, RPL28, ITFG1, USP15, TRPM7, RBM6, HEATR1, LTAP1, BMP2K, CALN1, ANAPC16, TASOR2, PPRC1, FNDC3A, ATP1B3, PAFAH1B2, USP32, EIF3I, CMBL, CLIP1, XRCC6, VARS1, GTF2H1,
HNRNPC, PHTF2, ACSL4, SLC25A17, EIPR1, TLE5, NR2F2, WSB1, DNAAF9, TNIK, TAOK3, QSER1, DAXX, RANBP1, TIMP1, CBFB, CRKL, PSMD14, SMG1, DNAJC1, P4HB, DCAF1, AHDC1, POLK, NACC1,
WDR33, ADAMTS3, EIF5AL1, GNGT1, HBG1, GSPT1, SSX2IP, LTN1, CHPT1, URB1, IQGAP2, NCKAP1, FASTKD1, ATP6V0A2, ESRRB, CDC14A, CCDC88A, HMGA1, TAGLN2, VDAC2, MBNL2, CHST11, CASS4, TOMM70, GDA,
CENPE, GSK3B, ARHGAP6, PDZD8, CELF2, FANCA, HNRNPF, GPATCH8, BRI3BP, MBOAT7, ZFC3H1, VCL, MTPN, RPS16, ITCH, GLUL, CCDC14, BIRC6, ZBTB35, PPM1F, SMCHD1, KIAA1958, BLTP2, PPP6R2, F2RL3,
BAZ1A, MTRFR, FKBP5, DIP2B, ZFAND3, FDPS, WDFY2, PDS5A, CREBBP, NEMF, SEMA3A, INTS4, ADAMTSL4, GFOD1, CA8, HSP90AA1, FAM20B, INSIG1, PIK3CA, HPCAL1, SMARCA4, GABRG3, ZNF217, LIMD1, TMC6,
AIG1, BTNL9, ATP5F1B, RHBDD2, GFPT1, ATXN2, FAM135A, SLC2A13, SNRNP70, PPM1G, DNAJC2, PRKD2, STIM1, CDC123, GAPDH, JMJD1C, SLC2A3, RNASE3, CCSER2, SLC38A10, ANGPT1, CDKAL1, VASP, GSE1, ACTR2,
HDGF, EIF2S1, BRCC3, LEPROT, DYNLL1, B4GALT5, PRKCSH, UBE2L3, FNDC3B, P4HA1, KCTD20, ADGRE5, NCOA3, PLA2G12A, B2M, TRRAP, HSPD1, AFF4, EEF2, MSN, TMEM181, IQGAP1, STAT5A, CDC42SE2, STRIP2,
ECPAS, COA1, GOLPH3, MAST2, LIMS1, LRPPRC, HSP90AB1, DCHS2, GPBP1, LMBR1, RPS14, RAB27B, PXDN, RNF111, FADS2, DIAPH1, PPP1R9B, EIF4G1, PPIB, RPS29, MAPK1, MAN1A2, ANKRD11, HP1BP3, PELI1,
PDE3B, SEPTIN9, KPNB1, TRPC1, CEP152, DHX29, ASPM, CEP85L, PIBF1, LRBA, CPOX, FGD6, CDK17, ATG7, GINS4, COXFA4, CLIC4, TANGO6, MKI67, SNAP29, NSRP1, MED13, RPLP0, XRCC2, EML2,
UBR1, PROC, LOC112694756, WWC2, YARS1, USP3, GATD1, ARL15, ZDHHC14, ACBD6, AP2B1, SFI1, DDX42, SRSF11, ADGRV1, PRRC2C, GANAB, LCOR, KRIT1, TENT2, ATP2A2, RPL7L1, KATNIP, KCNQ5, BMPR1A,
CAPZB, ARHGAP21, LRP5, FRYL, CTBP2, MCM7, PTPRC, ARID3A, XRCC4, ATXN7L1, FASN, CLTC, BRIX1, RBBP7, VPS72, CCNI, ENO1, FLNB, PDLIM5, COMMD10, TRIP12, LIN9, AGO3, MARCHF3, MBD5,
GRIN2D, BLVRB, PPARGC1B, SF3A3, CBL, KIF13A, CERS6, YES1, APLP2, EIF5B, KNL1, CAPZA1, RBL2, G3BP2, LCLAT1, SLC38A1, LYRM7, GNL2, HSP90B1, GOT2, CTSC, JARID2, SEPTIN11, VTI1A, RBSN,
DENND4A, DIAPH3, GSTP1, MAP3K7, SLC35F2, ACTG1, PRC1, LRP12, MACF1, NUMB, LBR, NDUFS1, TPST2, KHDC4, PDIA6, IGF1, MUSK, SIK3, FAF1, TBC1D5, RBM14-RBM4, DSG2, DDX46, IGF2BP3, SKAP2,
KIF18B, UBE2V2, UBE2E1, POLH, RPSA, KTN1, CMTM4, FGF13, IL27RA, WDR37, NUSAP1, RHOA, ADGRB3, TBCE, NSD2, COX8A, HSPA5, CALR, ZFPM2, RREB1, MAP4K4, SSR2, ELOVL5, ASH2L, NLRP1,
TPI1, VWA8, FERMT3, PSMA1, RPL27A, DOCK2, SLC19A1, GALNT5, POTEF, TMEM135, TPR, SLF2, PKM, P2RX1, DYNC1H1, SEC31A, MICAL2, DOCK11, PIP5K1B, SRP72, GDI2, FBXO28, PPA1, USP7, RANBP9,
CDC42BPA, POLR1B, MAML2, ZBTB38, STRN3, LTBP1, ZNF318, MAGI3, SUGP2, OXCT1, SHPRH, BRAF, TMBIM6, HDLBP, VMP1, HLCS, WTAP, LRIF1, SLC25A5, ATP5MC3, KIDINS220, FLNA, PRKAR2B, PKN2, PSMC2,
GULP1, CFAP161, CNST, MCAM, EVL, AAK1, CEP290, SPTBN1, UBE3C, NCLN, RELN, PEX14, PTPN7, RSRC1, NUP107, TMEM131L, MAPK14, LCORL, SIPA1L1, PRKAR1B, TTC7B, TUBA1B, IDE, CEP170, PARD3B,
UBE3D, SCD, FOSL1, NBAS, UBR2, DOCK8, ELOF1, GOLGA4, TOX4, ALDH1A1, DST, IGF1R, RPS11, SLC6A6, FTL, LMAN1, USP9X, PHB1, GAN, CTDSPL2, PUS7, SSBP2, PBRM1, VPS13A, MRPS35,
MAP1B, SMYD3, INTS3, HSPA9, HSPA4, ANTXR2, OSBPL6, UBR5, UBR4, NR6A1, AFF1, RPL8, WDR26, SLC25A21, CANX, DNAJC3, SETD2, ZNF804A, NUFIP2, DNAJC11, ASPH, FOXJ3, RUVBL1, SET, DARS1

Gene set: K562 TEMSIROLIMUS 100NM 24H
